# NME6

Organism: Homo sapiens
Source: CM4AI KOLF21J CRISPRi Gene Perturbation Atlas, Harmonizome

Up-regulated genes (276):
LMX1A, RPL18A, MRPL52, CTXND1, CXADR, TENT5C, RPS20, LOC124903372, SF3B6, RAG1, FTL, LIF, POU2F3, CACNG1, RPL12, TRIM7, WNT8B, PRR4, RNF222, EFCAB3, SHOX2, CD53, PCDHA5, PLEKHG4, CYP4A22,
OR13G1, TAS1R1, TAGLN, NECTIN4, MYADML2, TPBG, RPL3, FUNDC2, LRRC38, CEACAM16, POF1B, LAMTOR4, ZACN, NDUFA3, SLX1B, PLPPR3, COL5A3, ZNF587, AADACL3, EML2, BSG, C17orf58, KRT23, POU5F1, RNASE9,
PNLIPRP3, GDNF, TCTA, SGO1, PLEKHA1, HIGD2A, GSS, WDR19, EDRF1, PRSS54, ANAPC10, RPL37A, FAM131C, ACOT4, RPL27A, LRFN1, DGCR6L, RPL4, PTGS1, EQTN, OR10AG1, CCDC166, GCKR, DEFB109B, RHBDF1,
CEP63, MTMR9, RAB5C, GINS1, MT1A, C9orf43, COL17A1, CIPC, BMP5, GMNN, HGD, PPM1J, MYO1G, LPO, CELF6, MTG1, SPATA46, ESAM, TMPRSS6, ZNF784, RNF181, POU3F4, RPL27, LSM3, CADM4,
MKRN3, SPAG8, S100A1, C19orf38, OR14K1, HHIPL2, SSTR3, NCLN, GLP1R, QRSL1, TRAPPC5, ACTL6B, TTC9B, LOC122526780, OR11A1, ASB12, WDR93, TMEM255A, SLCO1B3, GIT2, TUBB2B, OR10A2, LAMB4, SERPING1, NKX2-2,
PPP1R27, EXOC1L, RBMS2, TTBK1, SERTM1, CCDC146, SLC45A2, H2BC13, APEX1, BLOC1S4, UST, SACM1L, KCNA6, RPS11, MIP, MUC1, ZNF843, BRI3, TAF7L, NXNL1, DUOXA1, RPL18, SLC25A31, TPT1, RPL30,
SLC9B2, RBBP8NL, SH2D1B, GPX6, AMER3, ITGAD, MUCL3, RPL14, TAF9B, TINCR, GJB6, GRIN2C, C17orf78, KCNE2, CFHR5, RGL4, DHRS12, LRRC61, ADGRF5, PNP, SMIM23, USP17L2, FAP, WNT16, SPRR2F,
SCRT2, RPAIN, PGR, CASS4, CRB1, CARNS1, RPL35A, MMD2, CCT5, GIPC3, FOXS1, GJB3, PRELID3A, SERINC4, CACNG3, ST14, PDCD1LG2, WNT10B, OSTM1, NAA80, MS4A12, SAMD5, TMEM132D, CALHM1, LCN2,
PNLIPRP1, CDC14B, PTPRC, OSTN, HLA-G, COL19A1, TH, TRIM25, F2, TEKT3, PSMC3IP, SLC52A1, ERLEC1, MLANA, ADCY2, CAPSL, DYNC2I1, NR5A1, SAA2, ALDH7A1, PTK6, C22orf31, CFB, RP1, ZMYND10,
CAMTA1, MREG, CCNB3, TMUB1, NLRP4, RDX, FOXC1, ZNF835, OLIG2, PCDHB14, MLC1, GDI1, PODN, GJA4, CX3CR1, TMIGD2, UCN, CFLAR, TRIM75, DNAAF1, PRRT1B, ASCL2, RPS9, TRAT1, TMEM79,
FCRLB, FAM178B, ADAM21, PRSS22, MCHR1, C1QBP, EXOC3L4, RBFA, DYM, USP7, FGF16, AP1M2, GJD2, HEXA, PGM5, DCPS, TTC22, DUSP29, IRF4, GABRD, STAB1, ICAM2, PIERCE1, NKPD1, ITGB3,
EEF1G
